Rat liver 4 months vs 24 months GSE11097 aging:191
Rattus norvegicus, Enrichr library Aging Perturbations from GEO

Study: GSE11097
Set type: genes differentially expressed between older and younger samples
Resource: http://www.ncbi.nlm.nih.gov/geo/

Up-regulated or higher (348):
C4bpb, Dstn, Rpl36a, Rps10, Psap, Pfn1, Csad, Aldh1a1, Itih3, Btf3, Tuba1c, Hpx, Ets2, Msmo1, B2m, Cebpb, Rpl23, Aldoa, Rpl9, Cyp17a1, RGD1564318, Alb, Ptp4a1, Zfp36, Sub1,
Ptgr1, Rnase4, Btg1, Aqp8, Rps4x, Slc2a2, Rps25, Cxcl12, Gpnmb, Ccl9, Ahsg, Slc40a1, Hmgcs1, Tf, Npm1, As3mt, Pik3c3, Rnaset2, Id3, Eef1b2, Rps26, Acadl, Cd5l, Fdps, Rpl37,
Laptm4a, Ugdh, Rpl24, Snrpel1, Rps3, Naca, Rpl32, Zfp36l1, Nsdhl, Rplp0, Kng1, Tcp1, Tat, Rps3a, Nupr1, Gclm, Hamp, Eif3m, Gadd45a, Rpl18a, Ftl1, Rpl17, Id2, Slc25a25, Enc1,
Dhcr24, Mtss1, Sc5d, Ech1, Fgb, Rpl7a, Serpind1, Eef1d, Decr1, Fau, Rpl38, Fgg, Apoe, Slc25a3, Sdc4, Rbm3, Gapdh, Ddx5, Nptn, Txn1, Nudt4, Serpina3n, Tcim, Pcsk9, Cmpk1,
Acsl4, Lgals3, Rps18, Rpl27a, C1qa, Insig1, C1qb, Actb, Dusp1, Nherf1, H3f3b, Net1, Tpt1, Ndufa8, Rpl29, Tomm20, Cryab, Sar1b, Calm2, Crip2, Rps15, LOC100362049, Nipsnap3b, Rps23, Cox7b,
C20h6orf89, Cxcl1, LOC100363838, Mgst1, Acsm2, Ywhae, Npc2, Fcer1g, Itih4, Rpl12, Tm7sf2, Psmb8, Slc25a5, Slc3a2, Atp6v0c, RT1-Ba, Igg-2a, Ifitm1, LOC366772, Rps29, Apon, Slc38a2, Thrsp, Rpl15, Apoh,
Minpp1, Hprt1, Igh-6, Serpina1, Irf2bp2, Ppp2ca, Eef1a1, Fabp1, Fth1, Clec4f, Ugt2b34, Rpl26, Retsat, Akr1a1, Rps15a, Rpl36al1, Sypl1, Rplp1, Hadhb, Hnrnpk, F11r, Idi1, Dnase1l3, Urah,
Atf4, Sod1, H2az1, Dsp, Fabp7, Rpl10, Bst2, Gclc, Rps11, Rpl23a, Efna1, Srsf4, Acly, Cd68, Morf4l2, Edem1, Gadd45g, C1qc, Errfi1, Rps17, Eif4a1, Hmgn1, Egr1, Hmgcr, Cyp51,
Fkbp5, Zfp354a, Rpl8, Hrg, Clta, Vamp7, Ifi27l2a, LOC100361467, Rpl10a, Rps27, Rpl34, Itih2, Actg1, Hsd17b6, Acsl5, Sdcbp, F5, Rpl5, Rpl18, RT1-Da, Rpl35, Fgf21, Ccl6, Hnrnpab, Fdx1,
Spp2, Rps19, Rbp1, Tpi1, Pccb, Serpina7, Hmox1, Ctsh, Grn, Atp5mf, Apoa1, Cnbp, Gadd45b, Rarres1, Fn1, Pemt, Plbd1, Apoa4, Rpl28, Gbe1, LOC683399, LOC100360491, Fads1, Commd3, Tmem37,
Tm4sf4, Aldob, LOC100363606, Rps6, Glud1, Jund, Myl6, Mdh2, Nucleolin, Ldha, Ctsl, Serbp1, Rbbp7, Pdhb, Cp, Dnase2b, Myl12a, Rpl19, Ifi27, Tspan4, Rpl3, Rpl31, Igfbp1, Dgat2, Cd36,
Rps7, Hp, Adh1c, Cd74, Fcgr2b, LOC686380, Ugt1a7c, Mfsd2a, Rps2, Ppia, Rpl4, Eef1g, Fads2, Ran, mt-Nd1, Ctss, Hspb1, Rps5, Rps27a, C9, Rps9, Slc27a5, Lyve1, Rps20, Por,
Rps8, Psme2, Herpud1, Pdk4, Rpl11, Eno1, Rps16, Ifitm3, Slc27a2, Btg2, Rack1, Rpl41, Vdac3, Slc37a4, Rpl22l1, Rps28, Slc13a5, Rpl6, Vnn1, C4bpa, Degs1, Rps12, Cyp2e1, Pck1, Rps14,
Psma6, Fgl1, Sult2a6, Apoc3, Map1lc3b, Gas2, Hsp90aa1, Atp6v1d, Pzp2, Gpd1, Rpl37a-ps12, Vdac2, Ebp, Cfi, Cycs, Sat1, Eif3h, Tubb2a, mt-Co2, Ywhaq, Dbi, Rps24, Psme1, Ephx1

Down-regulated or lower (251):
A1I3, A2m, Aass, Abcb11, Abhd14b, Acadsb, Acot12, Acox1, Acsm1, Adhfe1, Adk, Adtrp, Afm, Agmat, Agmo, Ahcy, Akr1c1, Akr1c12, Aldh1l1, Aldh2, Aldh4a1, Aldh7a1, Amacr, Ang, Angptl3,
Angptl4, Apoa2, Apoa5, Arg1, Ass1, Atp5f1c, Azgp1, Baat, Bckdhb, Bhmt, Bhmt2, Bphl, C1r, C1s, C8a, C8b, C8g, Ca3, Calr, Cat, Cd302, Cd59b, Cd81, Cela1, Cers2,
Ces1c, Ces1d, Cfhr1, Chdh, Col3a1, Coxfa4, Cpb2, Cpq, Cps1, Crp, Cth, Cyb5r3, Cyp1a2, Cyp2a1, Cyp2a2, Cyp2b2, Cyp2c11, Cyp2c13, Cyp2c23, Cyp2c6, Cyp2d1, Cyp2j3, Cyp3a18, Cyp3a2, Cyp3a23-3a1,
Cyp3a9, Cyp4a3, Cyp4f1, Cyp4f4, Cyp8b1, Dcxr, Ddt, Dhrs7, Dhtkd1, Dmgdh, Dnajb9, Eci3, Ei24, Eif4ebp3, Enpp3, Ethe1, Evi5, F10, F12, Fah, Fahd1, Fbp1, Fetub, Fmo3, Ftcd,
Gcdh, Gckr, Gjb1, Gls2, Glul, Gnmt, Got1, Got2, Gpt, Gsta4, Gsta5, Gstk1, Gstm2, Gstm7, Gstt3, Gstz1, Gulo, Hacl1, Hagh, Hal, Hao1, Hao2, HBA1, Hbb-b1, Hgd,
Hibadh, Hpd, Hsd11b1, Hsd17b10, Hsd17b11, Hsd3b5, Hsp90b1, Hspa5, Hspa8, Igf1, Inhbe, Inmt, Insig2, Iscu, Itih1, Ivd, Kynu, Lipc, Cfhr2l1, Kyat3, LOC100365106, LOC100366119, LOC100912446, LOC259245, Mup4l1,
Hba-a3, Serpina3l, LOC680367, Rup2l1, Hbb-bt, Lonp2, Manf, Mat1a, Mbl2, Mgst3, Mif, Mpc1, Mt1a, Mt2, Mug1, Ndrg2, Ndufb3, Ndufb9, Nipsnap1, Nit2, Nnmt, Oat, Oaz1, Obp3, Onecut2,
Orm1, Otc, Pah, Papss2, Pdia5, Pdia6, Pebp1, Pfkfb1, Pgrmc1, Phyh, Pon3, Ppp1r3c, Prdx4, Prdx5, Proc, Prodh1, Pros1, Pxmp2, Pygl, Qdpr, Rarres2, Rcan1, Rcl1, Rdh7, Reep6,
Gstp3, Rida, Rpp21, Rsrp1, Rup2, Saa4, Sardh, Sdhb, Sds, Selenbp1, Serp1, Serpina10, Serpina3c, Serpina3m, Serpina4, Serpina6, Serpinf1, Slc10a1, Slc25a15, Slc38a4, SLCO1A2, Slco1b2, Smim14, Spink1, Sqor,
Stac3, Stard13, Steap4, Stx18, Sult1a1, Sult1c2, Sult1c3, Tdo2, Thumpd1, Tmbim6, Tmem176a, Tmem176b, Tmem205, Tmt1a, Tmt1b, Ttc36, Ttpa, Ubc, Ugt2b1, Ugt2b15, UGT2B17, Upb1, Slc22a30, Wfdc21, Xbp1,
Xdh
